Set: CRCGN012_HEPG2_24H:O18
Species: Homo sapiens
Database: Harmonizome dataset Carcinogenome Chemical Perturbation Carcinogenicity Signatures
Description: cyclopentanone oxime 1.29 um perturbation at 24 h in HEPG2 (Carcinogenome)
Set type: small molecule perturbation
Association: gene-small molecule perturbation associations by differential expression of gene following small molecule perturbation
Measurement: gene expression by L1000 assay

Increased expression (30):
GSTZ1, PPARG, STIMATE, P4HTM, HDGFL3, DNMT3A, CSK, ATP11B, MELK, DRAP1, LOC122526780, KIFBP, AMDHD2, CHMP6, JADE2, SNAP25, POLR2K, GPATCH8, PMM2, AASS, ANKRD46, HEBP1, RPRD2, ZNF589, BZW2,
FAAP100, MCM3, MPHOSPH10, CDPF1, ANO1

Decreased expression (27):
- LDHD (lactate dehydrogenase D)
- ADI1 (acireductone dioxygenase 1)
- SLC7A5 (solute carrier family 7 member 5)
- KDM3A (lysine demethylase 3A)
- UBE3C (ubiquitin protein ligase E3C)
- IARS2 (isoleucyl-tRNA synthetase 2, mitochondrial)
- CHMP4B (charged multivesicular body protein 4B)
- MAP7 (microtubule associated protein 7)
- ZW10 (zw10 kinetochore protein)
- HMGCS1 (3-hydroxy-3-methylglutaryl-CoA synthase 1)
- MAPK13 (mitogen-activated protein kinase 13)
- RPIA (ribose 5-phosphate isomerase A)
- DNAJA3 (DnaJ heat shock protein family (Hsp40) member A3)
- CASP7 (caspase 7)
- TSPAN4 (tetraspanin 4)
- LOC124907782 (dual specificity protein phosphatase 22)
- FGFR4 (fibroblast growth factor receptor 4)
- ACOT9 (acyl-CoA thioesterase 9)
- EGF (epidermal growth factor)
- PSMB10 (proteasome 20S subunit beta 10)
- DPM1 (dolichyl-phosphate mannosyltransferase subunit 1, catalytic)
- TLE1 (TLE family member 1, transcriptional corepressor)
- LSM5 (LSM5 homolog, U6 small nuclear RNA and mRNA degradation associated)
- DNM1L (dynamin 1L)
- CPNE3 (copine 3)
- TARBP1 (tRNA guanosine 2 -O-methyltransferase TARBP1)
- USP6NL (USP6 N-terminal like)
